# LJP009 HCC515 24H-SYK-inhibitor-10

Organism: Homo sapiens
Source: Enrichr library LINCS L1000 Chem Pert
Set type: genes differentially expressed after treatment with a drug or compound
Resource: https://clue.io/

Up-regulated or higher (69):
RARRES1, ADO, ADGRL1, IRS2, RSL1D1, TAF1D, CARS1, UBE3B, PHLDA2, DCLK1, EGR2, STC2, H2BC12L, ARHGEF10, CALML4, N4BP2L2, H1-2, AARS1, SACS, MAPT, RABGGTB, ALDH2, MARS1, PDGFRL, OXA1L,
HSPA9, HLA-DMA, MICAL2, BHLHE41, ADAMTS5, SPARCL1, CDC42EP3, ATF4, TIMM9, H2BC12, SCG2, GPX1, FAM30A, CHST15, SPCS1, SHMT2, SLC7A1, FHL1, P4HTM, TFF3, ASNS, ARHGEF2, SMIM7, SFRP4, CCND1,
SLC7A11, GRB10, DUSP3, GARS1, XIST, SNHG32, SARS1, WT1, YARS1, GAL, SPINT2, TPP1, PYCR1, NPY, CALB1, TMEM147, FOSL1, HSD17B11, XPO7

Down-regulated or lower (75):
- FGFR3 (fibroblast growth factor receptor 3)
- SGK1 (serum/glucocorticoid regulated kinase 1)
- H4C3 (H4 clustered histone 3)
- RAB15 (RAB15, member RAS oncogene family)
- KRT5 (keratin 5)
- RGS2 (regulator of G protein signaling 2)
- SOX4 (SRY-box transcription factor 4)
- PLK1 (polo like kinase 1)
- ITGB5 (integrin subunit beta 5)
- FST (follistatin)
- AQP3 (aquaporin 3 (Gill blood group))
- AUTS2 (activator of transcription and developmental regulator AUTS2)
- SLC14A1 (solute carrier family 14 member 1 (Kidd blood group))
- HSPA2 (heat shock protein family A (Hsp70) member 2)
- ID3 (inhibitor of DNA binding 3)
- SLC26A2 (solute carrier family 26 member 2)
- WWTR1 (WW domain containing transcription regulator 1)
- KANK1 (KN motif and ankyrin repeat domains 1)
- CEMIP2 (cell migration inducing hyaluronidase 2)
- MYH10 (myosin heavy chain 10)
- EFEMP1 (EGF-like fibulin extracellular matrix protein 1)
- ERBB2 (erb-b2 receptor tyrosine kinase 2)
- ID1 (inhibitor of DNA binding 1)
- IFIT1 (interferon induced protein with tetratricopeptide repeats 1)
- PXDC1 (PX domain containing 1)
- TOP2A (DNA topoisomerase II alpha)
- CALR (calreticulin)
- PPIC (peptidylprolyl isomerase C)
- CLIC3 (CLIC family member 3)
- DCN (decorin)
- DDX3Y (DEAD-box helicase 3 Y-linked)
- DKK3 (dickkopf Wnt signaling pathway inhibitor 3)
- GGH (gamma-glutamyl hydrolase)
- ADAM10 (ADAM metallopeptidase domain 10)
- CEACAM6 (CEA cell adhesion molecule 6)
- ISG15 (ISG15 ubiquitin like modifier)
- NREP (neuronal regeneration related protein)
- TNFSF10 (TNF superfamily member 10)
- CCL2 (C-C motif chemokine ligand 2)
- MTSS1 (MTSS I-BAR domain containing 1)
- PRSS23 (serine protease 23)
- ATP1B3 (ATPase Na+/K+ transporting subunit beta 3)
- NID1 (nidogen 1)
- KAT2B (lysine acetyltransferase 2B)
- TCF4 (transcription factor 4)
- EMP2 (epithelial membrane protein 2)
- IGL (immunoglobulin lambda locus)
- VCAN (versican)
- CCND3 (cyclin D3)
- KIF20A (kinesin family member 20A)
- PIP (prolactin induced protein)
- HPGD (15-hydroxyprostaglandin dehydrogenase)
- CP (ceruloplasmin)
- IGHM (immunoglobulin heavy constant mu)
- COBLL1 (cordon-bleu WH2 repeat protein like 1)
- STMN1 (stathmin 1)
- IVNS1ABP (influenza virus NS1A binding protein)
- NEBL (nebulette)
- PLBD1 (phospholipase B domain containing 1)
- PRAME (PRAME nuclear receptor transcriptional regulator)
- S100A10 (S100 calcium binding protein A10)
- RPS4Y1 (ribosomal protein S4 Y-linked 1)
- KIF11 (kinesin family member 11)
- TSPAN13 (tetraspanin 13)
- DSTN (destrin, actin depolymerizing factor)
- HSD17B2 (hydroxysteroid 17-beta dehydrogenase 2)
- TUBA1A (tubulin alpha 1a)
- BPHL (biphenyl hydrolase like)
- CARHSP1 (calcium regulated heat stable protein 1)
- GNAS (GNAS complex locus)
- POLE2 (DNA polymerase epsilon 2, accessory subunit)
- TIMP3 (TIMP metallopeptidase inhibitor 3)
- DEFB1 (defensin beta 1)
- H2AX (H2A.X variant histone)
- TRIP13 (thyroid hormone receptor interactor 13)
